Organism: Homo sapiens
Source: Enrichr library Diabetes Perturbations GEO 2022
Set type: genes differentially expressed in disease samples or models against controls
Resource: https://appyters.maayanlab.cloud/#/Gene_Expression_T2D_Signatures

Up-regulated or higher (200):
A1CF, A2M, AADAC, ABCB1, ABCB4, ABCC2, ABCC3, ACSL4, ADGRG6, AGMAT, AGT, AHSG, ALB, ALDH1A1, ALDH8A1, ALPK3, AMBP, AMIGO2, ANGPTL4, ANKRD1, ANXA3, APCS, APOA1, APOA2, APOB,
APOC1, APOH, ASGR1, ASGR2, BDKRB1, BEX1, BMP2, C3, C4BPA, CARD10, CCL20, CD200, CD24, CD93, CEACAM1, CLDN1, COBL, COLEC11, CP, CPB2, CXCL12, CXCR4, CYP3A4, CYP3A5, CYP3A7-CYP3A51P,
CYP4F3, CYTL1, DES, DLC1, DPP4, DYSF, EPCAM, ERBB3, F2, F2RL1, F5, FABP1, FAM47E-STBD1, FBP1, FCN3, FGA, FGB, FGG, FGL1, FLRT3, FOXF1, FXYD6-FXYD2, GATA4, GATA6, GATM,
GDF15, GPC3, GPX2, GSTA1, HABP2, HGD, HGF, HHEX, HP, HPD, HPR, HPX, HSD17B2, HYAL1, IER3, IGFBP1, IL1R2, IL32, IL6, INHBE, ITGA3, ITGA4, ITGB3, ITIH3, KCNJ16,
KRT18, KRT19, KRT7, KRT8, KYNU, LBP, LHX2, LIPC, LIPG, LSR, LXN, LYVE1, MAOB, MBL2, MGLL, MMD, MT1M, MYOZ2, MYRF, NCF2, NDRG4, NES, NFE2L3, NPPB, NPTX2,
NPY, NR1H4, NR5A2, OLR1, OPN3, ORM1, ORM2, OSBPL3, P3H2, PDLIM3, PDZK1, PLA1A, PLGLB1, PLK2, PMAIP1, PODXL, PON1, PON3, PROM1, PTGS2, QPCT, RAC2, RARRES1, RBM47, RBP4,
REC8, RNF128, RRAD, S100P, SAA2-SAA4, SCN9A, SEBOX, SERPINA1, SERPINA10, SERPINA3, SERPINA5, SERPINA7, SERPINB2, SERPINB9, SERPIND1, SERPINE1, SLC12A8, SLC27A2, SLC2A2, SLC7A7, SLCO3A1, SNAP25, SOX9, SPINK1, SULT2A1,
TACSTD2, TDO2, TESC, TF, TGFB2, TGM2, TM4SF1, TM4SF4, TMEM140, TNFSF10, TNIK, TOX3, TRIM14, TRPV2, TTR, TYRP1, UBD, UGT1A1, UGT1A3, UGT2A3, UGT2B4, VAMP8, VEGFC, VIL1, WT1

Down-regulated or lower (179):
ABCA8, ADAM12, ADAMTSL3, ADCY2, ADD3, ADGRG2, ADH1B, ADIRF, ADORA2B, AHCYL2, AHNAK2, ALDH7A1, ALLC, ANKH, APOD, ARNT2, ASPA, ASPN, ATP1A2, BAALC, C7, CA11, CACNA2D3, CACNB2, CCDC169-SOHLH2,
CCDC68, CDC25B, CDC50B, CDH7, CDO1, CFH, CHRNB3, CLDN11, CLEC1A, CLEC2B, CLIC2, CLU, COL15A1, COL21A1, COL7A1, COL9A3, COMP, COPZ2, CPEB3, CRABP1, CRABP2, CTSK, DCLK1, DIRAS2, DKK2,
DNASE1L3, DPT, ECM2, ELN, ENPP1, EPHA7, EXOSC7, EYA1, EYA2, FABP7, FAM149A, FAT4, FCGBP, FGD6, FGFR2, FGL2, FMO1, FOXC1, FOXC2, FOXD1, FOXD2, FRZB, GAP43, GAS2, GLT8D2,
GMDS, GNAL, GPM6A, GPM6B, GPR78, GRB14, GREB1, HLF, HSF2, IGF1, ISLR, ITGB4, ITGBL1, ITIH4, ITIH5, JAM2, JAM3, KCNJ2, KCNJ4, KCNK2, KCNMA1, KIT, KLF5, KLKB1, KLRC2,
KLRC3, KLRC4, KLRC4-KLRK1, LAMA2, LRIG1, LRP1B, MAN1C1, MCTP1, MEOX2, MMP9, MPZL2, MSX1, MTNR1A, MXI1, NAMPT, NAP1L3, NBL1, NDST4, NEBL, NOVA1, NTRK2, NTRK3, NTS, OGN, OLFML1,
OLFML2A, OMD, OSR2, PATJ, PDE1A, PDGFRL, PDZRN3, PKP2, PLCB4, PLCE1, PLPP3, PMCH, PPARGC1A, PPFIBP1, PPM1H, PRG4, PRKAR2B, PTGDS, PTGFR, PTN, RGS5, SELENBP1, SGCD, SIX1, SIX2,
SLC12A2, SLC13A3, SLC16A6, SLC1A3, SLC26A2, SLC46A3, SLC47A1, SLC4A4, SLC6A1, SLC6A20, SMPDL3A, SNED1, SPARCL1, SPTLC3, SSTR2, STRA6, SYBU, SYNDIG1, SYNE3, SYNM, TENM4, TGFBR3, TMEM100, TMOD1, TRIB2,
UNC5C, VWA5A, ZIC1, ZNF365

Gene set: GSE154198 Passage1 Hs Chip Hepatocyte
Study: GSE154198
